Organism: Mus musculus
Source: Enrichr library RNAseq Automatic GEO Signatures Mouse
Set type: genes differentially expressed between conditions of a GEO RNA-seq study

Up-regulated or higher (250):
1600014C10Rik, 2310011J03Rik, 9930111J21Rik2, Ace, Adam12, Adam19, Adcy7, Add3, Adm, Adora2a, Ahnak2, Akap12, Amigo2, Aopep, Apba1, Arfgef2, Armcx3, Atg5, Atraid, B4galt4, BC022687, BC031181, Bicc1, Bmf, Calcrl,
Capza1-ps1, Ccdc152, Ccdc184, Ccl8, Cd164, Cflar, Cgnl1, Chd3, Chd9, Chmp1b, Chst15, Cln5, Cndp2, Coil, Col10a1, Col28a1, Col4a1, Col4a2, Col8a1, Coq10b, Cpne1, Creb3, Cript, Cxcl14, Cxxc5,
Cygb, Dipk1a, Dnajc3, Dnpep, Dtx4, Dusp3, Ehd2, Lbp, Eif1ad7, Elobl, En2, Epdr1, Epha7, Epn2, Erap1, F2r, Fam13c, Fbn1, Fbxl20, Fgd4, Fhip2a, Fhl2, Frk, Fzd2, Fzd6,
Fzd7, Gab2, Garre1, Gask1b, Gcnt2, Rgs16, Ginm1, Gm14418, Gm6356, Gm6644, Gns, Gpr153, Gpr176, Gpx4, Grk5, Gvin2, H6pd, Hacd1, Heg1, Hic1, Hivep2, Hoxb5, Hoxb6, Hoxb8, Hoxb9,
Hp, Hspa12a, Hspa1a, Hspb1, Htra4, Ifngr1, Igf2bp3, Igfbp4, Igfbp7, Il1rl2, Il7, Ildr2, Inhbb, Irak3, Jade1, Jam2, Kank1, Krt7, Krt80, Lamc1, Large1, Lima1, Lims2, Loxl1, Lrrc32,
Lrrc75a, Lrrn4cl, Mamdc2, Man1a, Map10, Map3k7cl, Map3k8, MARC2, Mark1, Mdfic, Medag, Mfap5, Mien1, Mims2, Mmgt2, Mmp11, Mrpl54, Ms4a4d, Mtss1, Mustn1, Naip2, Nap1l1, Narf, Nck2, Ndfip1,
Nphs1, Nrp1, Nudt19, Nupr1, Olr1, Ostm1, P4ha2, Papss2, Pawr, Pbx1, Pcdh1, Pcdh7, Pcdha11, Pcdhga3, Pcgf5, Pde3a, Pde9a, Phldb2, Pknox2, Plac9, Plekha2, Plscr4, Pmepa1, Ppm1h, Prcd,
Prg4, Prickle1, Prrt4, Prss23, Ptgir, Pxylp1, Tns1, Rab3il1, Rab3ip, Raet1e, Rap1b, Rarb, Rasl10b, Rasl11a, Rbm47, Rbpms, Ret, Rftn1, Rgl1, Rhoq, Rnf146, Rnft1, S1pr3, Samd5, Sash1,
Sbno2, Scpep1, Selenop, Serpina3i, Serpinb6b, Serpinb6c, Serpinb9, Serpinb9b, Sfrp1, Sgpl1, Sh3bp5, Slc40a1, Smap1, Snapc5, Sncg, Spry1, Sptbn1, Srrm4, St6gal1, Stra6, Stx11, Sulf1, Syngr1, Tbkbp1, Tbxa2r,
Tdg, Tent5b, Tgm2, Tgtp1, Tmc6, Tmem119, Tmem87b, Tmem98, Tnxb, Tpgs1, Trak2, Trim47, Trim65, Trp53inp2, Tuba4a, Tubb2b, Vamp7, Vmp1, Washc4, Wif1, Xpnpep1, Zeb1, Zfp747l1, Zfp781b, Zmiz1

Down-regulated or lower (250):
5830417I10Rik, Aass, Abat, Abca8b, Abcb1b, Acad9, Adcy2, Adh7, Aldh3a1, Ank3, Apcdd1, Apln, Aprt, Arhgap11a, Arhgef19, Arsj, Asph, Asxl1, Atad5, Bdkrb2, Bhlhb9, Birc5, Brca1, Bub1, Cacna1b,
Cacna1d, Cad, Cap2, Capn6, Cavin4, Ccdc88c, Ccna2, Ccnb2, Ccnf, Cd34, Cda, Cdc20, Cdca2, Cdca3, Cdca7l, Cdsn, Cenpe, Ces2g, Chd5, Chtf18, Ckap2l, Clstn3, Cobll1, Col24a1, Crabp1,
Cth, Cyb5r2, Dapk2, Dchs2, Dctd, Dhfr, Dhrs9, Dlx5, Dnmt1, Dtna, Dzip3, E2f8, Ecm1, Edil3, Efna1, Elapor2, Elovl7, Emp2, Entrep3, Epha2, Ephb2, Ephb6, Espl1, Etv5, Fam131c,
Fam167a, Fancd2, Fbn2, Fhdc1, Fignl1, Flrt2, Fmo1, Fndc4, Foxm1, Frmpd4, Fsd1, Fut4, Gabrb3, Galnt13, Gap43, Gbgt1, Gch1, Gfra1, Gm12928, Gm13241, Gm14760, Gm2a, Gm7008, Gm9923, Gng2,
Gramd2a, Grik5, Gstm1, Gstm7, H2ac18, H2bc12, H60b, Has2, Hdgfl3, Hells, Heph, Hunk, Iqgap2, Itga3, Itga6, Kcnb1, Kcnj2, Kcnq5, Kif18b, Kif20a, Kif4, Kif5c, Kifc1, Kiz, Klhdc8a,
Kntc1, Krabd3, Lingo2, Lratd2, Lrrc8e, Lrrn3, Lypd6, Lzts1, Mageh1, Map2, Mastl, Mboat1, Mcm5, Mest, Mme, Mmp16, Mroh2a, Msi1, N4bp3, Ncapd2, Ncapg2, Negr1, Neto2, Nfe2, Arc,
Nol4, Nqo1, Nup133, Nxf2, Onecut2, Osgin1, Otub2, P2rx5, P2rx6, Pcdhga4, Pclaf, Pcx, Pde1c, Perp, Pheta2, Pla2g7, Plaur, Plcb4, Plce1, Plekha5, Plekhg1, Plekhg4, Plekhn1, Plxdc1, Plxnb1,
Ppbp, Ppp1r14c, Ppp4r4, Prim1, Prokr1, Prr11, Prrt2, Prrx2, Prss22, Ptgis, Rab39b, Rad51ap1, Rap2b, Rbfox1, Rbm38, Robo2, RP23-145I16.3, RP23-179K7.3, Rpl39-ps1, Rragb, Runx2, Sack1d, Sardh, Sdk1, Sec14l2,
Sema3a, Setdb1, Sgo1, Shox2, Shroom1, Slc25a13, Slc26a7, Slc27a6, Slc38a4, Slc6a17, Slc7a5, Smpdl3b, Snai1, Snx7, Sobp, Sorl1, Spag5, Spata20, Spc25, Sphk1, Srl, Synm, Tcf19, Tcf7, Tdg-ps,
Tdg-ps2, Tenm4, Tmeff1, Tmem169, Top1mt, Tpm3, Tpx2, Tram1l1, Trbc2, Tro, Trp63, Trpv6, Ttk, Ttll7, Uhrf1, Wasf3, Wdr90, Xk, Zcwpw1, Zfp334, Zfp575, Zfp773, Zfp862-ps, Zfp991, Zxda

Set: Asxl1 Self-Renewal Cell Stromal GSE75787 1
Study: GSE75787
